Set: Glycyrrhizic acid_H4
Species: Homo sapiens
Database: Harmonizome dataset Tahoe Therapeutics Tahoe 100M Perturbation Atlas
Description: Glycyrrhizic acid perturbation in H4 cell line (Tahoe Therapeutics)
Set type: drug perturbation
Association: gene-drug perturbation associations by differential expression of gene following drug perturbation
Measurement: gene expression by RNA-seq

Increased expression (100):
- FNDC3B (fibronectin type III domain containing 3B)
- COL6A3 (collagen type VI alpha 3 chain)
- EGFR (epidermal growth factor receptor)
- NDRG1 (N-myc downstream regulated 1)
- SMAD3 (SMAD family member 3)
- GLIS3 (GLIS family zinc finger 3)
- EEF1G (eukaryotic translation elongation factor 1 gamma)
- FLNA (filamin A)
- DGKD (diacylglycerol kinase delta)
- CADM1 (cell adhesion molecule 1)
- MYH9 (myosin heavy chain 9)
- LOX (lysyl oxidase)
- ATP13A3 (ATPase 13A3)
- PKM (pyruvate kinase M1/2)
- PGK1 (phosphoglycerate kinase 1)
- PHLDA1 (pleckstrin homology like domain family A member 1)
- EEF2 (eukaryotic translation elongation factor 2)
- MAP4K4 (mitogen-activated protein kinase kinase kinase kinase 4)
- LOXL2 (lysyl oxidase like 2)
- TGFBI (transforming growth factor beta induced)
- CLTC (clathrin heavy chain)
- STC1 (stanniocalcin 1)
- YEATS2 (YEATS domain containing 2)
- PDIA3 (protein disulfide isomerase family A member 3)
- ANKRD17 (ankyrin repeat domain 17)
- IGF2BP3 (insulin like growth factor 2 mRNA binding protein 3)
- SLC6A6 (solute carrier family 6 member 6)
- CCNL1 (cyclin L1)
- KCNMA1 (potassium calcium-activated channel subfamily M alpha 1)
- CEMIP (cell migration inducing hyaluronidase 1)
- UBA6 (ubiquitin like modifier activating enzyme 6)
- MSN (moesin)
- COG5 (component of oligomeric golgi complex 5)
- ITGA2 (integrin subunit alpha 2)
- TNS3 (tensin 3)
- P4HB (prolyl 4-hydroxylase subunit beta)
- WWTR1 (WW domain containing transcription regulator 1)
- MICAL2 (microtubule associated monooxygenase, calponin and LIM domain containing 2)
- SEC24D (SEC24 homolog D, COPII component)
- TEAD1 (TEA domain transcription factor 1)
- SETD5 (SET domain containing 5)
- SPRED1 (sprouty related EVH1 domain containing 1)
- PRELID2 (PRELI domain containing 2)
- LPP (LIM domain containing preferred translocation partner in lipoma)
- DOCK5 (dedicator of cytokinesis 5)
- HELZ (helicase with zinc finger)
- EIF4G2 (eukaryotic translation initiation factor 4 gamma 2)
- ZNF292 (zinc finger protein 292)
- BNIP3L (BCL2 interacting protein 3 like)
- SPRED2 (sprouty related EVH1 domain containing 2)
- HIVEP2 (HIVEP zinc finger 2)
- NFE2L1 (NFE2 like bZIP transcription factor 1)
- HOOK2 (hook microtubule tethering protein 2)
- AVL9 (AVL9 cell migration associated)
- PTPN12 (protein tyrosine phosphatase non-receptor type 12)
- ZNF841 (zinc finger protein 841)
- LPCAT1 (lysophosphatidylcholine acyltransferase 1)
- ABCA1 (ATP binding cassette subfamily A member 1)
- NBAS (NBAS subunit of NRZ tethering complex)
- BTBD10 (BTB domain containing 10)
- SMYD3 (SET and MYND domain containing 3)
- OSMR (oncostatin M receptor)
- UTY (ubiquitously transcribed tetratricopeptide repeat containing, Y-linked)
- GANAB (glucosidase II alpha subunit)
- SHB (SH2 domain containing adaptor protein B)
- ANTXR2 (ANTXR cell adhesion molecule 2)
- SBF2 (SET binding factor 2)
- DYNC1H1 (dynein cytoplasmic 1 heavy chain 1)
- LENG8 (leukocyte receptor cluster member 8)
- MEF2D (myocyte enhancer factor 2D)
- BACE2 (beta-secretase 2)
- SLC6A4 (solute carrier family 6 member 4)
- RUNX1 (RUNX family transcription factor 1)
- ANXA5 (annexin A5)
- DSCAM (DS cell adhesion molecule)
- PPFIBP1 (PPFIB scaffold protein 1)
- TRIO (trio Rho guanine nucleotide exchange factor)
- GBE1 (1,4-alpha-glucan branching enzyme 1)
- WDR26 (WD repeat domain 26)
- COL5A1 (collagen type V alpha 1 chain)
- CNOT1 (CCR4-NOT transcription complex subunit 1)
- SAMD4A (sterile alpha motif domain containing 4A)
- FTH1 (ferritin heavy chain 1)
- PDK3 (pyruvate dehydrogenase kinase 3)
- STT3A (STT3 oligosaccharyltransferase complex catalytic subunit A)
- SP3 (Sp3 transcription factor)
- SLC2A1 (solute carrier family 2 member 1)
- KLF7 (KLF transcription factor 7)
- ITGA3 (integrin subunit alpha 3)
- RFX8 (regulatory factor X8)
- C1D (C1D nuclear receptor corepressor)
- BBS9 (Bardet-Biedl syndrome 9)
- FOXK1 (forkhead box K1)
- COPG1 (coat protein complex I subunit gamma 1)
- GAPDH (glyceraldehyde-3-phosphate dehydrogenase)
- RNF216 (ring finger protein 216)
- STK17B (serine/threonine kinase 17b)
- MYOF (myoferlin)
- PHF21A (PHD finger protein 21A)
- PICALM (phosphatidylinositol binding clathrin assembly protein)

Decreased expression (100):
- TMSB10 (thymosin beta 10)
- HSPA5 (heat shock protein family A (Hsp70) member 5)
- FTL (ferritin light chain)
- VIM (vimentin)
- IGFBP3 (insulin like growth factor binding protein 3)
- PTMA (prothymosin alpha)
- HSP90B1 (heat shock protein 90 beta family member 1)
- ZC3HAV1 (zinc finger CCCH-type containing, antiviral 1)
- TPM4 (tropomyosin 4)
- HLA-B (major histocompatibility complex, class I, B)
- B2M (beta-2-microglobulin)
- IGFBP5 (insulin like growth factor binding protein 5)
- NUCKS1 (nuclear casein kinase and cyclin dependent kinase substrate 1)
- FN1 (fibronectin 1)
- GRB10 (growth factor receptor bound protein 10)
- CANX (calnexin)
- HSP90AB1 (heat shock protein 90 alpha family class B member 1)
- TPT1 (tumor protein, translationally-controlled 1)
- HILPDA (hypoxia inducible lipid droplet associated)
- SLC7A11 (solute carrier family 7 member 11)
- EIF1 (eukaryotic translation initiation factor 1)
- RPS8 (ribosomal protein S8)
- CXCL8 (C-X-C motif chemokine ligand 8)
- PDE4D (phosphodiesterase 4D)
- CALM2 (calmodulin 2)
- NALF1 (NALCN channel auxiliary factor 1)
- CENPF (centromere protein F)
- SEMA3A (semaphorin 3A)
- NAP1L1 (nucleosome assembly protein 1 like 1)
- YBX1 (Y-box binding protein 1)
- SQSTM1 (sequestosome 1)
- RPS24 (ribosomal protein S24)
- KCNQ5 (potassium voltage-gated channel subfamily Q member 5)
- NLGN1 (neuroligin 1)
- GARS1 (glycyl-tRNA synthetase 1)
- ARL6IP1 (ARL6 interacting reticulophagy regulator 1)
- GNAS (GNAS complex locus)
- POTEF (POTE ankyrin domain family member F)
- TPI1 (triosephosphate isomerase 1)
- CALR (calreticulin)
- HSPA9 (heat shock protein family A (Hsp70) member 9)
- S100A10 (S100 calcium binding protein A10)
- RAB7A (RAB7A, member RAS oncogene family)
- LRRFIP1 (LRR binding FLII interacting protein 1)
- PMAIP1 (phorbol-12-myristate-13-acetate-induced protein 1)
- RPL31 (ribosomal protein L31)
- IFIT2 (interferon induced protein with tetratricopeptide repeats 2)
- KYNU (kynureninase)
- IFIT3 (interferon induced protein with tetratricopeptide repeats 3)
- CALM1 (calmodulin 1)
- TXNRD1 (thioredoxin reductase 1)
- KPNB1 (karyopherin subunit beta 1)
- ENO1 (enolase 1)
- TIMP1 (TIMP metallopeptidase inhibitor 1)
- WDR45B (WD repeat domain 45B)
- TOP2A (DNA topoisomerase II alpha)
- BZW2 (basic leucine zipper and W2 domains 2)
- HLA-A (major histocompatibility complex, class I, A)
- TUBA1B (tubulin alpha 1b)
- RPS3 (ribosomal protein S3)
- MAP4 (microtubule associated protein 4)
- CYP1B1 (cytochrome P450 family 1 subfamily B member 1)
- TRA2A (transformer 2 alpha homolog)
- CD44 (CD44 molecule (IN blood group))
- ASPM (assembly factor for spindle microtubules)
- DIAPH3 (diaphanous related formin 3)
- ABL2 (ABL proto-oncogene 2, non-receptor tyrosine kinase)
- SEPTIN7 (septin 7)
- PPP1R15A (protein phosphatase 1 regulatory subunit 15A)
- PDIA6 (protein disulfide isomerase family A member 6)
- CBX3 (chromobox 3)
- RPLP2 (ribosomal protein lateral stalk subunit P2)
- INHBA (inhibin subunit beta A)
- RPLP1 (ribosomal protein lateral stalk subunit P1)
- RPL32 (ribosomal protein L32)
- RPS17 (ribosomal protein S17)
- RPL37A (ribosomal protein L37a)
- ANKRD11 (ankyrin repeat domain 11)
- RPS27A (ribosomal protein S27a)
- RPL34 (ribosomal protein L34)
- CCND1 (cyclin D1)
- CHCHD2 (coiled-coil-helix-coiled-coil-helix domain containing 2)
- CKAP4 (cytoskeleton associated protein 4)
- ZSWIM6 (zinc finger SWIM-type containing 6)
- EDIL3 (EGF like and discoidin domains 3)
- MAP1B (microtubule associated protein 1B)
- RPS12 (ribosomal protein S12)
- ENO2 (enolase 2)
- H3-3B (H3.3 histone B)
- SP100 (SP100 nuclear body protein)
- SMC4 (structural maintenance of chromosomes 4)
- SPARC (secreted protein acidic and cysteine rich)
- ANLN (anillin, actin binding protein)
- XRCC5 (X-ray repair cross complementing 5)
- DST (dystonin)
- RPL12 (ribosomal protein L12)
- CDK6 (cyclin dependent kinase 6)
- UBC (ubiquitin C)
- PTPRG (protein tyrosine phosphatase receptor type G)
- JUN (Jun proto-oncogene, AP-1 transcription factor subunit)
